Organism: Homo sapiens
Source: Enrichr library RNAseq Automatic GEO Signatures Human
Set type: genes differentially expressed between conditions of a GEO RNA-seq study

Up-regulated or higher (250):
LUC7L2 RNASE10 FSIP2 TMEM18 FLNC RP11-477G18.2 KATNA1 CLEC7A MACF1 SH3RF1 PLIN2 CSAD CEP250 CABIN1 LAMA5 CXCR6 PPIB KALRN PLEC NBPF20 MYDGF SLC5A4 CRELD2 FLNB SLC35F6
HECTD4 CCDC57 SDE2 SLC60A2 FERMT3 RP5-864K19.6 CDCP1 ANGPTL4 HM13 PCNT KMT2C PDIA3 KLHL6 SREBF2 TPM3P6 NOMO1 BORCS7-ASMT SERHL2 PDIA4 CERS4 CD276 PLAU ADGRG1 AHNAK HYKK
NID2 STT3A ZNF709 CEP170P1 SEC61B UGGT1 RDH5 ADAMTSL3 CALR SRRM2 PRPF38B HERC2 RPN1 KLF2 RP11-381O7.3 NBEAL1 ATP13A1 TMED2 ARFGEF3 SIPA1L3 FAM228B TENT5A PRRC2C DDOST SRSF11
OSTC P4HB AC008914.1 SSR1 ZNF507 TMED10 NAV1 ATP2C2 RAB6D ABCC9 SLC35B1 AARS1 RALGAPA1P1 LRRC37A17P AC011330.5 ABC13-47488600E17.1 NPIPB11 RPAP2 BRWD1 BAALC EVA1A TIGD1 MAGIX SNCB LMAN1
DGKH DORIP1 PCDHGB4 CAPN10 NUCB2 PLAUR PRKDC SMG1 HIVEP2 KMT2A BCORL1 KIF19 SLC22A20P JAG1 UIMC1 ZNF154 FAM221A FKBP11 FASN DNAJC10 IGF2R SYT15 NPIPB4 MDN1 POU2F1
SND1 PFN1P2 GIGYF2 SEMA3F FGFR1 MT-ND6 EPHB2 CYP3A5 ZNF814 AC073333.1 ANKLE1 ERVW-1 GS1-114I9.3 FOXRED2 PITPNM2 TMEM240 TOM1 RTEL1-TNFRSF6B GOLGB1 MIDEAS AQP7 PLK3 FRK DLG3 MAP1B
CUEDC1 DCHS1 HSP90B1 TRIO NOP14 RRBP1 TSPYL2 NRG2 RDH16 TRPM7 SLC46A1 PDK4 RNF213 KIF7 DNAJC3 EDEM1 EEF2KMT HSPG2 STC1 FAT4 ATG2A MT-ND2 SEC11C RP13-582O9.6 AC009065.1
CLK4 SLC14A2 EP400 RP11-195E2.1 PDIA6 KANK1 RPN2 E4F1 PGM5P2 DPH7 CANX MSH5 ADAMTS1 LINC00680 MAB21L3 AC009060.1 ITPR3 VPS13D RRN3P3 LY9 NOX5 BCL6B SHANK3 AP000347.2 ARHGAP22
PRKCSH RP1-241P17.4 CGNL1 ARID1A UBR4 DST STARD9 LRRTM2 SLC52A2 SPEN SCUBE3 ANKRD30BL TMEM161B KMT2D CLIC5 PRELID3A RHBDF2 UNC80 GJA4 SEC63 MAGT1 SERPINE1 ZNF767P KLHL21 SACS
PHKG1 ZMIZ1 KCNB1 TRMO ITGB3 CSPG4P12 HPCAL1 BAZ2A PDCL3P5 DYNC1H1 TRIM36 ARHGEF34P NRDE2 CKAP4 TBC1D8B LPP WDR45 MYC MBD3 CH17-472G23.4 HYOU1 SYNGR1 MFSD12 SCARF2 HSPA5

Down-regulated or lower (250):
PGK1 HNRNPA1P7 MRPL51 PDE4B MFAP3 ATP11C CNOT7 HIGD1A MARCHF7 PPM1D GBP4 TAF3 WDR36 SNAPC2 RIPK1 MT-CO1 MSTO2P CDC42 RAB27A MALT1 STAM2 RP1 PLEKHF2 TSPAN13 RTCB
SS18L2 CDK1 COQ10B ETV1 MEIS1 KPNA3 TMC8 PABPC1L RARS1 SIAE CHRAC1 TM4SF18 PPP2R5E GTF2A2 MID2 RANBP6 CIDEB ZNF223 TTC31 PCNA ATG5 TNS2 H2AZ2 RP11-571M6.15 C14orf119
IPO7P2 TGIF2-RAB5IF ADORA2A RBM34 CAVIN2 RPL12P16 MRPS17 FKBP5 LXN HNRNPC FMC1-LUC7L2 TMEM123 IKBKG SCYL2 MCU ZNF615 MTRNR2L1 RP11-286N22.8 ARPC5 ANKRD49 CYRIB ILK CALM1 CAB39 HNRNPH2
NFS1 GCAT XPNPEP1 SLC25A30 ARHGDIB DPY19L4 CDC5L ZNF326 MRPL39 ARRDC3 CTD-2192J16.17 ANP32A H1-0 BTF3L4 ATP8B1 CABLES1 BAIAP3 ZFP1 IRF7 RB1 ARMC1 ETF1 PLCD1 EFNA1 BCAM
CBR4 GBP3 CTC-432M15.3 LDB1 CCZ1 UGP2 GGPS1 P4HA1 NUDT21 SRP9 OSGIN2 TBP TRIAP1 PTCH2 MAK16 CAP1 SPATA2L ABCD3 C16orf86 OPN3 SNX24 GGA2 PPP1R8 MMADHC LRRC2
SALL2 EID2 FRMD4B DUS4L DENND6A SCAMP1 EHD3 DDX1 ABC7-42404400C24.1 GTF2IP4 WASH7P LIAS CGGBP1 MUC20 COMMD2 TPMT VAPA PRDX3 NAGLU PPP1R16B RP11-568K15.1 RP11-170M17.2 PFKL NOAZFP FAABTP
CTD-2132N18.3 PIAS1 ZBED11 LEPROTL1 PPID RAB10 EXOSC9 ZNF252P KPNA2 PIK3CA FBXL7 AKTIP RP11-468E2.4 C2orf69 FNTA POLG NR2F1 H2BC15 BTG1 PDK3 CDC42EP3 DESI2 STK38 CTB-50E14.5 AGPS
ERH DCAF12 STIL C21orf91 ZNF614 RIC8B ARL6IP1 SAR1A SLF1 ATAD5 TMEM107 PXK TMEM263 OLA1 ESCO2 NNT LIME1 MOB1A VAV3 ZNF763 KLHL36 TEX10 ACVRL1 KIF2A AC013461.1
NDUFB8 ISCA1 TOMM70 RASSF5 ECT2 CNN3 DYNLT5 TRIM38 BRIP1 LANCL2 TRMT61B PHACTR1 RPL6P27 TRIM34 ZNF322 UQCRC2 PCCA CSTF2 ISCU UACA KLHL12 C2CD5 HSPA12A SLX4IP RP11-234B24.6
MAP1LC3B2 ARL6IP6 ZNF254 DCAF6 CC2D2A DCLRE1B TCAF1P1 RP11-33O4.2 CRY1 F2RL2 LDB2 TPRN RNF145 PPP2R2A SELENOI NSF TMEM171 ANXA2P1 CREBL2 CCNI LSM12P1 CITED4 MACIR ACTR2 EIF3E

Gene list: Cultured Peritubular Microvascular Cyclosporine GSE108919 1
Study: GSE108919
